Set: Fluvoxamine (maleate)_SW 1271
Species: Homo sapiens
Database: Harmonizome dataset Tahoe Therapeutics Tahoe 100M Perturbation Atlas
Description: Fluvoxamine (maleate) perturbation in SW 1271 cell line (Tahoe Therapeutics)
Set type: drug perturbation
Association: gene-drug perturbation associations by differential expression of gene following drug perturbation
Measurement: gene expression by RNA-seq

Increased expression (100):
FTH1, CD44, HSP90AA1, BIRC3, HSP90AB1, EEF2, IGFBP3, FMNL2, HIVEP2, PKM, RPS12, B2M, PRRC2C, HNRNPU, HSP90B1, SMAD3, RPS3, HNRNPH1, PPP1R15A, ARRDC3, EIF4G1, PCBP2, TXNIP, CRIM1, BOD1L1,
SFTPA2, MATR3, RACK1, TPI1, PPIG, ATP2B1, ARHGEF12, BRD2, SREK1, MYH9, BHLHE40, ASAP2, RPL15, SET, ESYT2, ENO2, FLNA, BASP1, ENO1, PALM2AKAP2, CCNL1, NPM1, GOLGA4, DDX10, TJP1,
VPS13C, RPS27A, RPL36, EIF4G2, NR1D2, TAF1D, ARL15, PSMA7, EIF5, ZNF638, IFIT2, RPL11, KDM2A, EIF1, ACAP2, CALM1, SLMAP, TBC1D15, TNFAIP3, HNRNPUL2, MSN, SPTAN1, MAP1B, RPL12, EIF4B,
HNRNPDL, G3BP2, RB1CC1, HNRNPA2B1, HPCAL1, ATRN, SVIL, ETS1, PNN, EIF3A, RPL37A, PTMA, CUL3, NAP1L1, DENND4A, LUC7L3, SMARCA5, IFIT3, TMF1, USP8, VIM, TNIP1, ANKRD33B, SHB, RUNX1

Decreased expression (100):
GAPDH, PHLDB2, AGAP1, MTHFD1L, ATG7, IGF2, TM4SF1, HMGA2, ZBTB20, AHNAK, SERPINE2, APBB2, SRGAP1, FNDC3A, GNAS, LOC112694756, GPC6, PABPC1, NF1, DPYD, CNOT2, DDX17, SEMA3A, TMEM123, TPT1,
CD55, DNER, CDKAL1, HOOK2, RIN2, PRR16, CAVIN1, IMMP2L, NUFIP2, LPP, TMEM263, RIGI, TAS2R14, RALY, TPM4, FMN1, TAOK1, HSPA5, MNAT1, SNX14, SLC38A2, ANKRD11, ASH1L, TANC2, ACER3,
RICTOR, FUS, N4BP2L2, PARP8, KPNB1, ARHGEF28, DEK, CBFA2T2, CCNI, COPB1, ATM, AKAP10, LMAN1, FBXO11, DCBLD2, CDH4, DNAAF9, PLEKHB2, BSG, FNDC3B, THBS1, ARID2, STXBP5, RAI14, NALCN,
POLR2A, PARP4, SOD2, PODXL, ZNF609, TOP2A, TBC1D8, RPL34, PRRC2B, FAM114A1, VCL, NCOA6, SEC31A, SIPA1L3, SDC4, TVP23C-CDRT4, APOLD1, RAB1A, PHF21A, ARMH4, STARD4, RAD51B, AP3B1, ZNF33A, BABAM2
